Set: Silodosin_NCI-H23
Species: Homo sapiens
Database: Harmonizome dataset Tahoe Therapeutics Tahoe 100M Perturbation Atlas
Description: Silodosin perturbation in NCI-H23 cell line (Tahoe Therapeutics)
Set type: drug perturbation
Association: gene-drug perturbation associations by differential expression of gene following drug perturbation
Measurement: gene expression by RNA-seq

Increased expression (100):
HSP90AB1, GRAMD1B, RAD51B, PRKDC, IMMP2L, ERRFI1, HNRNPA2B1, PABPC1, HNRNPU, XPO1, TAS2R14, HSP90AA1, EIF2AK2, AKAP12, EXOC4, STAT1, ENO1, MACF1, THSD4, DST, CENPF, SNRNP200, HSPD1, SMYD3, LRPPRC,
SMCHD1, TFPI2, ANKRD36, HSPA8, MED13L, PUM2, SMAD3, CSDE1, SYNE2, UBR5, TRIO, YWHAZ, DNAJC5, SP3, SEMA3C, YWHAE, IGF1R, NIPBL, TEAD1, TBC1D5, ZNF292, NCOR1, NPM1, APP, NUP153,
PPP6R3, SINHCAF, PPP3R1, TPM3, SYNCRIP, PALS2, AFG2A, GPHN, PHIP, BABAM2, DYNC1H1, IGF2BP1, SMC4, DNAJC10, BRCA1, TM4SF1, MDM2, EPN2, BBX, CRIM1, TXNRD1, USP24, EIF4B, BTBD9, TMEM131,
KCNQ5, MNAT1, IL6ST, AHNAK, WDR70, NUP155, ITPR2, NAMPT, ANXA5, SPTBN1, U2SURP, DOCK3, PHF3, TMPO, MATR3, SPIDR, CLTC, SF3B1, CSGALNACT1, YAP1, STAG2, PALS1, MKI67, PDE4D, SENP6

Decreased expression (100):
GAPDH, EGR1, VIM, TMSB10, RPS3, YBX3, RPL35A, RPL37A, RPS8, PFN1, RPL12, RAB7A, HERC4, RPS27, OSMR, RPS12, MT2A, RPL26, TPT1, HSPA5, ACTN1, RPS19, RPL23, PTMA, RPS29,
FTL, TPM2, LOC102724023, RPS6, RPL36, RPLP1, POTEF, RPL32, RPS25, RPL37, EEF2, RICTOR, SCD, COPA, GNAS, RPL28, RPS27A, RPLP2, RPL18, SPRED2, RPL19, TPI1, VCL, EIF1, ACTG1,
RPL35, RPL27A, RPL27, RPS10, IER3, WNT2B, RPS21, NABP1, CCNL1, PDLIM5, RPS17, IGF2, RPL31, WSB1, P4HB, RPS16, MEF2D, PPDPF, SHANK2, GSTP1, RACK1, RPLP0, RPL34, WASF2, RPL8,
RPL36A, ZNF207, PIP5K1A, S100A11, ITGB1, MCTP1, RPL9, SEC61G, DSCAM, KDM6B, PSMA7, MAP1LC3B, TUBA1C, RAB22A, KRT18, SETD5, BRD4, RPS11, PPP4R2, RPL10A, MCL1, ARID4B, KHDRBS1, RAP1B, SF3B6
